# CPC013 MCF7 6H-BRD-A32214171-10.0

Organism: Homo sapiens
Source: Enrichr library LINCS L1000 Chem Pert
Set type: genes differentially expressed after treatment with a drug or compound
Resource: https://clue.io/

Up-regulated or higher (31):
- ANAPC5 (anaphase promoting complex subunit 5)
- KCNN4 (potassium calcium-activated channel subfamily N member 4)
- CPD (carboxypeptidase D)
- ADH5 (alcohol dehydrogenase 5 (class III), chi polypeptide)
- PRCP (prolylcarboxypeptidase)
- PRKCI (protein kinase C iota)
- SMNDC1 (survival motor neuron domain containing 1)
- C2CD5 (C2 calcium dependent domain containing 5)
- CRY2 (cryptochrome circadian regulator 2)
- NFIB (nuclear factor I B)
- C6orf62 (chromosome 6 open reading frame 62)
- OR1D2 (olfactory receptor family 1 subfamily D member 2)
- PTK2B (protein tyrosine kinase 2 beta)
- CDH3 (cadherin 3)
- PPP2R5D (protein phosphatase 2 regulatory subunit B'delta)
- CCDC59 (coiled-coil domain containing 59)
- LAP3 (leucine aminopeptidase 3)
- CD40 (CD40 molecule)
- CEP76 (centrosomal protein 76)
- CACNA1I (calcium voltage-gated channel subunit alpha1 I)
- IL6ST (interleukin 6 cytokine family signal transducer)
- ADRA2A (adrenoceptor alpha 2A)
- CBLL1 (Cbl proto-oncogene like 1)
- CASKIN2 (CASK interacting protein 2)
- CTRB2 (chymotrypsinogen B2)
- OGFOD2 (2-oxoglutarate and iron dependent oxygenase domain containing 2)
- TBC1D1 (TBC1 domain family member 1)
- ALOX5AP (arachidonate 5-lipoxygenase activating protein)
- C11orf71 (chromosome 11 open reading frame 71)
- TRIM13 (tripartite motif containing 13)
- PLCE1 (phospholipase C epsilon 1)

Down-regulated or lower (13):
ANO10 CRHR2 HSPH1 CENPC MELK COL4A1 HLTF SLC25A16 CNOT4 KEAP1 CA12 CGREF1 DENR
